Gene list: CPC010 HT29 6H-stock1n-27488-10.0
Species: Homo sapiens
Database: Enrichr library LINCS L1000 Chem Pert
Set type: genes differentially expressed after treatment with a drug or compound
Resource: https://clue.io/

Up-regulated or higher (67):
AASS, ABAT, ABCA1, ADH5, AKR1B1, ALDH3A1, ALDOB, ANKRD12, AP1M2, APBB2, APOE, ARHGAP35, ASF1B, ATG9A, ATP1A1, ATP2C1, B3GALT1, BATF, BCR, BOP1, C5, CCHCR1, CCL25, CCR9, CD44,
CD81, CDADC1, CDHR1, CLDN7, CLN3, COL1A1, CREB3L1, DERA, DGCR11, DSG2, EDEM3, ELAVL1, EN1, EP300, ERGIC3, ERLIN1, ESR1, FAM149B1, HGFAC, HLF, HLTF, HNF4G, HOMER2, HSPH1, IGHM,
LAP3, LOXL3, LYRM1, MELK, NAXD, NOTCH1, PHGDH, PMM2, POLD4, PTK2B, RHOV, SH3BP5, SMC1A, SOX11, SYNGR3, USP14, ZNF586

Down-regulated or lower (20):
- ITSN1 (intersectin 1)
- TRAM2 (translocation associated membrane protein 2)
- COL4A3 (collagen type IV alpha 3 chain)
- HTR2C (5-hydroxytryptamine receptor 2C)
- ARHGDIA (Rho GDP dissociation inhibitor alpha)
- ARL6IP4 (ARF like GTPase 6 interacting protein 4)
- ITPR1 (inositol 1,4,5-trisphosphate receptor type 1)
- SPAG7 (sperm associated antigen 7)
- IL16 (interleukin 16)
- DKFZP434A062 (uncharacterized LOC26102)
- LAMB4 (laminin subunit beta 4)
- SLCO5A1 (solute carrier organic anion transporter family member 5A1)
- LGR4 (leucine rich repeat containing G protein-coupled receptor 4)
- ART3 (ADP-ribosyltransferase 3 (inactive))
- PPIA (peptidylprolyl isomerase A)
- L1CAM (L1 cell adhesion molecule)
- PRR16 (proline rich 16)
- HTR3A (5-hydroxytryptamine receptor 3A)
- YRDC (yrdC N6-threonylcarbamoyltransferase domain containing)
- CDK10 (cyclin dependent kinase 10)
